# CPC006 SW620 6H-cot-10b-44.4

Organism: Homo sapiens
Source: Enrichr library LINCS L1000 Chem Pert
Set type: genes differentially expressed after treatment with a drug or compound
Resource: https://clue.io/

Up-regulated or higher (84):
CTF1, DDX28, DNAH9, CCL25, HEMK1, WASHC3, HUS1, CCR1, ATXN10, CBLL1, CNMD, HUNK, ANKRD34C, UBE2C, BCL10, TAX1BP1, ANGPT2, HNRNPA3, CDC14A, EHD2, XBP1, RAP1GAP, GREM2, AKT1, ANP32A,
OPRM1, APOC4, ALDH18A1, CYTH1, TMT1A, ZNF83, ASRGL1, EMC7, ADH5, LAP3, HACD3, AP1S1, B9D2, ADCY2, C5, CDKN2D, ALG8, ASMT, FAIM, CTBP2, MNAT1, SLC26A1, PTMA, CD244, WWOX,
GTF2H2B, FBXL12, FAM30A, CERS4, ARID5B, ADSL, LAMB4, DYNC2LI1, ZNF768, LHCGR, PHKB, JUN, BTF3P11, NR0B2, PTPN22, MVB12B, EHD1, BCKDK, TRPM3, IFT81, NR0B1, TRIM13, TAF1D, AGO2, AP2S1,
TCF3, SYK, MTCL1, CDHR1, SLC27A3, NPHP4, DAPK1, MAIP1, ITGB5

Down-regulated or lower (124):
NPR2 DDR2 CENPE GATA3 ATG4A ERGIC3 DDX3X KLHL21 IGF2R IGHM CCNA1 ESRRA FKBP4 LILRA6 CTSE IGF1R CD320 KDSR COMMD4 RUVBL1 ARL4D ANPEP GAP43 SEC61A2 CNDP2
WDR26 PCM1 MBD2 VIPAS39 AP3S2 NOSIP ARHGAP25 FRMPD4 CRISP3 MYDGF FAM53B EML3 CENPC CD4 CAPRIN1 CD81 ZNF586 MELK CTTN DUSP1 HFE ATP5MG KIF14 AP2S1 ITSN1
PSMD10 DAXX HDAC6 FH ARHGEF6 ATP8B4 BUB1 ADAMTS2 OXCT1 COPB2 CNPY2 CD63 IKBKE IDH1 ADK NUS1P3 SPAG7 AFM TMEM97 HCN2 ADAMTS7 B4GALT1 CYP4F11 TP53BP1 FHL2
AHSA1 PGRMC1 AKIRIN2-AS1 ADM HNRNPH2 MAPKAPK2 PODNL1 RASA1 RPN1 FOXO4 CPM ELP5 ANKRD12 HADHA GAPDH SUV39H1 ALOX5 DLG4 KRTAP9-9 ANAPC5 ABCC8 SNHG20 CDC42BPA SMNDC1 FEZ2
RECK B3GALT1 CA4 CDC42 PPIL2 HSPH1 CLN3 ABCC6 NTRK2 GJB5 CAPNS1 C2 NRAS DDX4 MCOLN1 CTNNA2 CALU CHRNG PPP6R1 LRRC15 AKR1A1 FCER1G CACNB1 DCPS
